Set: AZ 628
Species: Homo sapiens
Database: Enrichr library Proteomics Drug Atlas 2023
Set type: proteins whose abundance changes after treatment with a compound
Resource: https://www.nature.com/articles/s41587-022-01539-0

Up-regulated or higher (145):
- AASS (aminoadipate-semialdehyde synthase)
- ABAT (4-aminobutyrate aminotransferase)
- ABCC2 (ATP binding cassette subfamily C member 2)
- ABCD1 (ATP binding cassette subfamily D member 1)
- ABHD4 (abhydrolase domain containing 4, N-acyl phospholipase B)
- ABLIM2 (actin binding LIM protein family member 2)
- ABTB1 (ankyrin repeat and BTB domain containing 1)
- AHNAK2 (AHNAK nucleoprotein 2)
- ALDH3B1 (aldehyde dehydrogenase 3 family member B1)
- ALDH6A1 (aldehyde dehydrogenase 6 family member A1)
- ALS2CL (ALS2 C-terminal like)
- ANKRD2 (ankyrin repeat domain 2)
- APOBEC3F (apolipoprotein B mRNA editing enzyme catalytic subunit 3F)
- APOL2 (apolipoprotein L2)
- ARG2 (arginase 2)
- ARHGDIB (Rho GDP dissociation inhibitor beta)
- ARL15 (ARF like GTPase 15)
- ARVCF (ARVCF delta catenin family member)
- ATP8B1 (ATPase phospholipid transporting 8B1)
- BCKDHB (branched chain keto acid dehydrogenase E1 subunit beta)
- BMP1 (bone morphogenetic protein 1)
- BPGM (bisphosphoglycerate mutase)
- CAPN5 (calpain 5)
- CASTOR2 (cytosolic arginine sensor for mTORC1 subunit 2)
- CCND3 (cyclin D3)
- CDA (cytidine deaminase)
- CDH1 (cadherin 1)
- CDK18 (cyclin dependent kinase 18)
- CDKN1B (cyclin dependent kinase inhibitor 1B)
- CERCAM (cerebral endothelial cell adhesion molecule)
- CGN (cingulin)
- CLU (clusterin)
- COBL (cordon-bleu WH2 repeat protein)
- COL12A1 (collagen type XII alpha 1 chain)
- COQ8B (coenzyme Q8B)
- CRIP2 (cysteine rich protein 2)
- CRYBG2 (crystallin beta-gamma domain containing 2)
- CRYL1 (crystallin lambda 1)
- CSPG4 (chondroitin sulfate proteoglycan 4)
- DDAH2 (DDAH family member 2, ADMA-independent)
- DHRS1 (dehydrogenase/reductase 1)
- DNAJB2 (DnaJ heat shock protein family (Hsp40) member B2)
- DNASE2 (deoxyribonuclease 2, lysosomal)
- DPP4 (dipeptidyl peptidase 4)
- DPYSL2 (dihydropyrimidinase like 2)
- DTX3L (deltex E3 ubiquitin ligase 3L)
- EHD2 (EH domain containing 2)
- ELF1 (E74 like ETS transcription factor 1)
- ELF3 (E74 like ETS transcription factor 3)
- ELMO3 (engulfment and cell motility 3)
- EPN3 (epsin 3)
- EPS8L1 (EPS8 signaling adaptor L1)
- FBXL8 (F-box and leucine rich repeat protein 8)
- FBXO2 (F-box protein 2)
- FGB (fibrinogen beta chain)
- FTH1 (ferritin heavy chain 1)
- FZD2 (frizzled class receptor 2)
- GALM (galactose mutarotase)
- GPC1 (glypican 1)
- GSDME (gasdermin E)
- HFE (homeostatic iron regulator)
- HID1 (HID1 domain containing)
- HMOX1 (heme oxygenase 1)
- HSPB1 (heat shock protein family B (small) member 1)
- HSPG2 (heparan sulfate proteoglycan 2)
- IL10RB (interleukin 10 receptor subunit beta)
- IRF9 (interferon regulatory factor 9)
- L1CAM (L1 cell adhesion molecule)
- LAMB2 (laminin subunit beta 2)
- LGALS3BP (galectin 3 binding protein)
- MAP1B (microtubule associated protein 1B)
- MAP2 (microtubule associated protein 2)
- MBNL2 (muscleblind like splicing regulator 2)
- MISP3 (MISP family member 3)
- MKNK2 (MAPK interacting serine/threonine kinase 2)
- MRC2 (mannose receptor C-type 2)
- MSLN (mesothelin)
- MSRB2 (methionine sulfoxide reductase B2)
- MTHFR (methylenetetrahydrofolate reductase)
- MVP (major vault protein)
- NEU1 (neuraminidase 1)
- NIPSNAP3A (nipsnap homolog 3A)
- NOVA1 (NOVA alternative splicing regulator 1)
- NR3C1 (nuclear receptor subfamily 3 group C member 1)
- NR4A1 (nuclear receptor subfamily 4 group A member 1)
- NUDT18 (nudix hydrolase 18)
- OPTN (optineurin)
- PARP14 (poly(ADP-ribose) polymerase family member 14)
- PARP9 (poly(ADP-ribose) polymerase family member 9)
- PBXIP1 (PBX homeobox interacting protein 1)
- PCMTD1 (protein-L-isoaspartate (D-aspartate) O-methyltransferase domain containing 1)
- PDCD4 (programmed cell death 4)
- PGM2L1 (phosphoglucomutase 2 like 1)
- PHLDB1 (pleckstrin homology like domain family B member 1)
- PIK3C2B (phosphatidylinositol-4-phosphate 3-kinase catalytic subunit type 2 beta)
- PLCD1 (phospholipase C delta 1)
- PLD1 (phospholipase D1)
- PLEKHG5 (pleckstrin homology and RhoGEF domain containing G5)
- PNPLA2 (patatin like domain 2, triacylglycerol lipase)
- PPL (periplakin)
- PRSS23 (serine protease 23)
- PRSS8 (serine protease 8)
- PSMB10 (proteasome 20S subunit beta 10)
- PSMB9 (proteasome 20S subunit beta 9)
- PTPN6 (protein tyrosine phosphatase non-receptor type 6)
- PTPRU (protein tyrosine phosphatase receptor type U)
- PXDN (peroxidasin)
- RBL2 (RB transcriptional corepressor like 2)
- RBM47 (RNA binding motif protein 47)
- RNF213 (ring finger protein 213)
- RTN2 (reticulon 2)
- RTN4RL2 (reticulon 4 receptor like 2)
- SAMD9 (sterile alpha motif domain containing 9)
- SDHAF4 (succinate dehydrogenase complex assembly factor 4)
- SEMA3C (semaphorin 3C)
- SLC38A10 (solute carrier family 38 member 10)
- SLC43A2 (solute carrier family 43 member 2)
- SLC44A2 (solute carrier family 44 member 2 (CTL2 blood group))
- SLC67A1 (solute carrier family 67 member 1)
- SLFN5 (schlafen family member 5)
- SNCA (synuclein alpha)
- STARD5 (StAR related lipid transfer domain containing 5)
- STAT2 (signal transducer and activator of transcription 2)
- SULT1A1 (sulfotransferase family 1A member 1)
- SULT1A3 (sulfotransferase family 1A member 3)
- SYBU (syntabulin)
- SYTL1 (synaptotagmin like 1)
- TACSTD2 (tumor associated calcium signal transducer 2)
- TCP11L1 (t-complex 11 like 1)
- TJP3 (tight junction protein 3)
- TM7SF2 (transmembrane 7 superfamily member 2)
- TMC4 (transmembrane channel like 4)
- TMEM87B (transmembrane protein 87B)
- TOM1L2 (target of myb1 like 2 membrane trafficking protein)
- TP53 (tumor protein p53)
- TP53I3 (tumor protein p53 inducible protein 3)
- TPPP (tubulin polymerization promoting protein)
- TRAF3IP2 (TRAF3 interacting protein 2)
- TRPM4 (transient receptor potential cation channel subfamily M member 4)
- TUFT1 (tuftelin 1)
- UNC13D (unc-13 homolog D)
- VWA5A (von Willebrand factor A domain containing 5A)
- VWA5B2 (von Willebrand factor A domain containing 5B2)
- ZNF185 (zinc finger protein 185 with LIM domain)
- ZNF446 (zinc finger protein 446)

Down-regulated or lower (149):
- ADAM19 (ADAM metallopeptidase domain 19)
- AMD1 (adenosylmethionine decarboxylase 1)
- ANLN (anillin, actin binding protein)
- ARHGAP11A (Rho GTPase activating protein 11A)
- ARHGAP19 (Rho GTPase activating protein 19)
- ASPM (assembly factor for spindle microtubules)
- ATAD2 (ATPase family AAA domain containing 2)
- AUNIP (aurora kinase A and ninein interacting protein)
- AURKA (aurora kinase A)
- AURKB (aurora kinase B)
- AZIN1 (antizyme inhibitor 1)
- BIRC5 (baculoviral IAP repeat containing 5)
- BUB1 (BUB1 mitotic checkpoint serine/threonine kinase)
- BUB1B (BUB1 mitotic checkpoint serine/threonine kinase B)
- CCDC14 (coiled-coil domain containing 14)
- CCNA1 (cyclin A1)
- CCNA2 (cyclin A2)
- CCNB1 (cyclin B1)
- CCNB2 (cyclin B2)
- CCNE2 (cyclin E2)
- CCNF (cyclin F)
- CDC20 (cell division cycle 20)
- CDC25B (cell division cycle 25B)
- CDC6 (cell division cycle 6)
- CDC7 (cell division cycle 7)
- CDCA2 (cell division cycle associated 2)
- CDCA3 (cell division cycle associated 3)
- CDCA5 (cell division cycle associated 5)
- CDCA7 (cell division cycle associated 7)
- CDCA8 (cell division cycle associated 8)
- CDT1 (chromatin licensing and DNA replication factor 1)
- CENPE (centromere protein E)
- CENPF (centromere protein F)
- CEP55 (centrosomal protein 55)
- CEP72 (centrosomal protein 72)
- CHEK1 (checkpoint kinase 1)
- CKAP2 (cytoskeleton associated protein 2)
- CKAP2L (cytoskeleton associated protein 2L)
- CLSPN (claspin)
- CPAP (centrosome assembly and centriole elongation protein)
- DBF4 (DBF4-CDC7 kinase regulatory subunit)
- DLGAP5 (DLG associated protein 5)
- DTL (denticleless E3 ubiquitin protein ligase adapter)
- DUOX1 (dual oxidase 1)
- DUSP4 (dual specificity phosphatase 4)
- DUSP6 (dual specificity phosphatase 6)
- ECT2 (epithelial cell transforming 2)
- EGR1 (early growth response 1)
- EPHA2 (EPH receptor A2)
- EREG (epiregulin)
- ESCO2 (establishment of sister chromatid cohesion N-acetyltransferase 2)
- ESPL1 (extra spindle pole bodies like 1, separase)
- EXO1 (exonuclease 1)
- FAM111B (FAM111 trypsin like peptidase B)
- FBXO5 (F-box protein 5)
- FOSL1 (FOS like 1, AP-1 transcription factor subunit)
- FOXC1 (forkhead box C1)
- FOXM1 (forkhead box M1)
- GDF15 (growth differentiation factor 15)
- GJB3 (gap junction protein beta 3)
- GMNN (geminin DNA replication inhibitor)
- GTSE1 (G2 and S-phase expressed 1)
- HJURP (Holliday junction recognition protein)
- HMMR (hyaluronan mediated motility receptor)
- HOXB4 (homeobox B4)
- INCENP (inner centromere protein)
- JUNB (JunB proto-oncogene, AP-1 transcription factor subunit)
- KCNN4 (potassium calcium-activated channel subfamily N member 4)
- KIF11 (kinesin family member 11)
- KIF18A (kinesin family member 18A)
- KIF18B (kinesin family member 18B)
- KIF20A (kinesin family member 20A)
- KIF20B (kinesin family member 20B)
- KIF22 (kinesin family member 22)
- KIF2C (kinesin family member 2C)
- KIFC1 (kinesin family member C1)
- KLHL21 (kelch like family member 21)
- KNL1 (kinetochore scaffold 1)
- KNSTRN (kinetochore localized astrin (SPAG5) binding protein)
- KPNA2 (karyopherin subunit alpha 2)
- LRIG3 (leucine rich repeats and immunoglobulin like domains 3)
- LRR1 (leucine rich repeat protein 1)
- MAFF (MAF bZIP transcription factor F)
- MCM10 (minichromosome maintenance 10 replication initiation factor)
- MCPH1 (microcephalin 1)
- MIS18BP1 (MIS18 binding protein 1)
- MYBL2 (MYB proto-oncogene like 2)
- MYC (MYC proto-oncogene, bHLH transcription factor)
- MYH15 (myosin heavy chain 15)
- NEIL3 (nei like DNA glycosylase 3)
- NUSAP1 (nucleolar and spindle associated protein 1)
- ODC1 (ornithine decarboxylase 1)
- ORC6 (origin recognition complex subunit 6)
- PCLAF (PCNA clamp associated factor)
- PHLDA2 (pleckstrin homology like domain family A member 2)
- PIMREG (PICALM interacting mitotic regulator)
- PLK1 (polo like kinase 1)
- PPRC1 (PPARG related coactivator 1)
- PRC1 (protein regulator of cytokinesis 1)
- PRR11 (proline rich 11)
- PSRC1 (proline and serine rich coiled-coil 1)
- PTTG1 (PTTG1 regulator of sister chromatid separation, securin)
- RAD51 (RAD51 recombinase)
- RAD54B (RAD54 homolog B)
- RBBP8 (RB binding protein 8, endonuclease)
- RRM2 (ribonucleotide reductase regulatory subunit M2)
- RUNX1 (RUNX family transcription factor 1)
- SACK1D (scaffolding CK1 anchoring protein D)
- SASS6 (SAS-6 centriolar assembly protein)
- SATB2 (SATB homeobox 2)
- SAXO6 (stabilizer of axonemal microtubules 6)
- SGO1 (shugoshin 1)
- SGO2 (shugoshin 2)
- SHCBP1 (SHC binding and spindle associated 1)
- SLBP (stem-loop histone mRNA binding protein)
- SLC38A2 (solute carrier family 38 member 2)
- SMTN (smoothelin)
- SOX9 (SRY-box transcription factor 9)
- SPDL1 (spindle apparatus coiled-coil protein 1)
- SPRY4 (sprouty RTK signaling antagonist 4)
- SUV39H1 (SUV39H1 histone lysine methyltransferase)
- TACC3 (transforming acidic coiled-coil containing protein 3)
- TFAP4 (transcription factor AP-4)
- TK1 (thymidine kinase 1)
- TNFRSF12A (TNF receptor superfamily member 12A)
- TNS4 (tensin 4)
- TOP2A (DNA topoisomerase II alpha)
- TOX2 (TOX high mobility group box family member 2)
- TPX2 (TPX2 microtubule nucleation factor)
- TRAIP (TRAF interacting protein)
- TRIB1 (tribbles pseudokinase 1)
- TROAP (trophinin associated protein)
- TTK (TTK protein kinase)
- UBE2C (ubiquitin conjugating enzyme E2 C)
- UBE2S (ubiquitin conjugating enzyme E2 S)
- UBE2T (ubiquitin conjugating enzyme E2 T)
- UCK2 (uridine-cytidine kinase 2)
- UHRF1 (ubiquitin like with PHD and ring finger domains 1)
- USP37 (ubiquitin specific peptidase 37)
- VCAN (versican)
- VGF (VGF nerve growth factor inducible)
- WDR76 (WD repeat domain 76)
- WEE1 (WEE1 G2 checkpoint kinase)
- ZFP36L1 (ZFP36 like 1 zinc finger CCCH-type)
- ZGRF1 (zinc finger GRF-type containing 1)
- ZIC2 (Zic family zinc finger 2)
- ZNF451 (zinc finger protein 451)
- ZRANB1 (zinc finger RANBP2-type containing 1)
- ZWINT (ZW10 interacting kinetochore protein)
